Organism: Homo sapiens
Source: Harmonizome dataset Tahoe Therapeutics Tahoe 100M Perturbation Atlas
Set type: drug perturbation
Association: gene-drug perturbation associations by differential expression of gene following drug perturbation
Measurement: gene expression by RNA-seq

Increased expression (100):
TXNRD1, CYP24A1, GPRC5A, PLEC, CAV1, LRP1B, CEACAM5, EGFR, CD55, GCLC, EFNA5, CEACAM6, LAMC2, ERRFI1, CPE, ASPH, LDHA, RNF213, LMO7, SEMA3C, B2M, RAB27B, CCND1, AKR1C1, DSPP,
LAMA4, PTPRM, LGALS12, MCL1, FOXP1, KRT7, DOCK5, BIRC3, KRT18, CXCL8, TMTC2, OSMR, PDE4D, KYNU, SPTSSA, NR3C1, AREG, PHLDB2, ELF3, UGDH, CAV2, EIF2AK2, MYOF, CTSL, NSUN6,
PLOD2, ST14, ATP2B1, HSP90AA1, IFI6, ABCC3, SOD2, IGFBP3, MAML3, LIMCH1, CSGALNACT1, GRAMD1B, SMAD3, GNPDA1, CCSER1, NCOA7, PM20D1, CST3, RHOV, ANXA2, TNS3, EGR1, THSD4, LAMB3, SDC1,
SLC38A1, DST, ADGRF1, STC2, STAT1, MBNL1, DSCAM, AHR, SLTM, SAMD9, RAB10, RBM47, S100A11, IGFBP5, IMMP2L, SMIM14, ACSL3, SLC16A3, PIK3R3, MYO1E, NCOA3, SPTBN1, SERPINE2, MX1, SEPTIN9

Decreased expression (100):
GAPDH, UBC, HSP90B1, FAM13A, RBPJ, FHIP1A, P4HB, NGLY1, FTH1, RPS27A, DTNA, GBE1, UBA6, TSC22D2, PTMA, CAMTA1, PRRC2C, PABPC1, PPFIA1, KMT2E, HELZ, SPAG9, P4HA1, OGA, UVRAG,
RUNX1, GSK3B, ERO1A, RNMT, SEPTIN2, PPP6R3, RPLP1, KANSL1, FTL, ITGB1, SMURF1, MT2A, ANKRD12, KCMF1, MORF4L2, JMJD1C, ELL2, WDR45B, TMSB10, RPS8, HSPA5, MARK3, SEC31A, RAB7A, TPD52,
NDRG1, FNIP1, ANKRD37, RABGEF1, PUM2, SRP54, TMEM165, DYRK1A, RPL37A, RAP1B, HOOK2, RPS3, NF1, SEC61G, KDM3A, BIRC6, SUCO, NFAT5, ARID2, WSB1, SPDYA, PDE8A, MON2, RASA2, MED13,
BRWD3, VOPP1, MKI67, ATP13A3, CUL4A, TOP1, NIPBL, KDM2A, ARID4B, H1-0, SAMD4A, STRN3, RICTOR, ZMYM2, PHLDA1, PTPRJ, RAB6A, CUL3, KCNMA1, TBC1D22A, MXI1, NDUFV2, HILPDA, ZNF292, RAB1A

Set: Meloxicam_NCI-H1573
Meloxicam perturbation in NCI-H1573 cell line (Tahoe Therapeutics)
